Gene set: ILK knockdown 96h A375
Species: Homo sapiens
Database: Enrichr library L1000 Kinase and GPCR Perturbations
Set type: genes differentially expressed after knockdown, knockout, mutation or overexpression of the named gene
Resource: https://clue.io/

Up-regulated or higher (300):
A4GNT, ACKR5, ADAM30, ADAM3A, ADCY9, ADGRV1, ADRA1B, ADRB1, AJAP1, AKIRIN2-AS1, ANGEL1, ANKS1B, AP4E1, APBA1, ARHGAP1, ARHGEF1, ASCL3, B3GALT1, B3GAT3, BAIAP2L2, BCO1, BMP8B, BRME1, BTNL2, C1QL1,
C5AR2, CALCR, CBFA2T2, CCDC144A, CCDC30, CCDC71, CCDC82, CCDC87, CDK13, CDY1, CEACAM4, CELF3, CEP41, CERNA1, CFAP43, CFAP46, CFAP68, CHRNB3, CHRNB4, CLEC4M, CNR2, CNTN5, COL11A2, COL9A1, CREBBP,
CRHR2, CRYAA, CRYGA, CRYGB, CRYGD, CTIF, CYP2U1, DAGLA, DCLK2, DGCR8, DKFZP434C153, DMWD, DNAH2, DSCR4, DTNB, E2F2, EDA, EEF1B2, EMX1, EPM2A, ERC1, ESS2, FAM182A, FAM186A, FASLG,
FBXO4, FCGR1A, FFAR3, FLJ20712, FLJ22184, FOXB1, FOXC2, FOXN1, FOXN3-AS2, FUT9, FZD9, GABRQ, GAD2, GCKR, GCNT4, GHSR, GLRA3, GLYR1, GNAT1, GOLGA8G, GOSR2, GPR3, GPR31, GPR85, GRIP1,
GTPBP10, GUCY1A2, GUCY1B2, GUCY2F, H1-6, H2BC13, H4C7, HDAC6, HES2, HHLA1, HOXC11, HOXD9, HR, HRH4, IFNA1, IL17A, IL18BP, IL22, IL26, INHBC, IQCK, ITGB1, KAT6A, KCNB2, KCNMB2,
KIAA0408, KIAA0753, KIF25-AS1, KIFC3, KIR2DS3, KIR3DX1, KLHL35, KNL1, KRT35, KRT36, KRTAP1-3, KRTAP2-4, LAMB4, LARP4B, LINC00474, LIPE, LMAN2, LOC100093698, LOC100130354, LOC100131298, LOC100505960, LOC284244, LOC389906, LPA, LRRC3,
LTK, MAGEB4, MAGIX, MAMLD1, MCF2, MECP2, MED14, MEF2D, MGC13053, MGC2889, MGC4859, MIER2, MIP, MKRN3, MLNR, MOCS3, MOGAT2, MORC1, MROH9, MS4A2, MTMR7, MTOR, MVB12B, MYBBP1A, MYO3A,
MYO7A, MYO7B, NFKB2, NPAP1, NPBWR2, NPHP1, NPHP4, NRTN, NSUN7, NUDT7, NXPH4, NYX, ONECUT1, OR11A1, OR1E1, OR2J2, OR2J3, OR2S2, OR7A10, OR7E156P, OR7E24, P2RY4, PAX4, PBOV1, PCDH1,
PCDHB11, PCDHB8, PCDHGA11, PCDHGA3, PCDHGB5, PDE6C, PDIA2, PEX5L, PHEX, PIK3R4, PMCHL1, POFUT2, PPBPP2, PPEF2, PREX2, PRO2012, PROZ, PRR15L, PURG, PVT1, QPCTL, RAB9BP1, RAD21L1, RALGAPA1, RAP1GAP,
RAVER2, RBMY2FP, RCVRN, REST, RPL37, RPL39, RPL5, RPL7, RPS23, RPS6KA6, SACK1E, SARDH, SCAND2P, SEMA3F, SH3BP2, SIGLEC8, SIK2, SLC14A2, SLC25A14, SLC25A30, SLC2A4, SLC9A5, SMARCD1, SOCS1, SP2,
SPATA31F2P, SPATA6L, SPICE1, SPIN2A, ST8SIA1, STAMBPL1, STXBP5L, TACR1, TAF4B, TAS2R13, TBX1, TCP10L, TEF, TEX12, TEX41, TINF2, TMEM8B, TNK1, TRGV5, TRIM10, TRIM62, TRMT44, TRPC5, TTC22, TTTY2,
USP29, VENTXP1, VPS33A, VPS53, VWA7, WIZ, WNT1, WNT6, WRNIP1, XCR1, YJU2, ZBTB33, ZMIZ2, ZNF157, ZNF287, ZNF3, ZNF343, ZNF355P, ZNF407, ZNF500, ZNF556, ZNF674, ZNF695, ZNF771, ZNF81

Down-regulated or lower (300):
ABCB8, ABCC8, ACOT8, ACSBG1, ACTB, ACTR5, ACTR8, ADAM19, ADAMTS8, AGO1, AKAP3, AKAP4, AMBN, ANGPT4, AP4S1, APAF1, ASAP3, ASIC3, ASIP, ASMT, ATF7, ATG10, ATP2B3, AURKC, AVPR1A,
BCAP29, BTBD7, BUB1, C22orf31, CABP2, CAMK2G, CAPN10, CCT8L2, CDC14A, CDKL5, CELA2A, CHM, CHRNA4, CISD1, CLCF1, CNGB3, COA1, COQ8B, CPNE6, CPSF6, CRYBB2, CRYGC, CRYZL1, CSH2, CSHL1,
CYP2C19, CYP2R1, DBP, DCAKD, DHX35, DHX58, DLD, DNAJB12, DNAJC28, DTX2P1-UPK3BP1-PMS2P11, DUS4L, DVL3, ECH1, ELP6, EPHA1, ERG28, EXOG, FAM120A, FGF8, FH, FN3K, FOXE3, FOXP3, GAPDH, GATB,
GCN1, GH2, GHRHR, GIN1, GIP, GIT2, GJA8, GJA9, GJB3, GLRA2, GNAI3, GPR50, GRAP2, GRTP1, GTSE1, GUCA1B, GUCY2D, H4C13, H4C2, HCN2, HFE, HMGB1, HNRNPH3, HOXA6, HOXB9,
HTR1E, HTR5A, HYAL4, IFNA4, IFNA6, IHH, IKBKB, IKZF4, ILK, INSIG1, INTS1, INTS6, IRF5, IRGC, ITCH, ITSN1, KCNC3, KCNQ4, KDM4D, KIAA1654, KIF25, KIF2A, KLHL22, KPNA3, KRT3,
LBR, LDHAL6B, LHX5, LIG3, LILRA1, LILRB1, LIMK1, LMAN1L, LOC644450, LRRC23, LSM12, LY6G6E, MADD, MAGT1, MAP2K5, MAP3K14, MAT2A, MBL1P, MCHR1, METAP1, MIIP, MLL4, MLLT10, MMP19, MRM2,
MRPS14, MTHFR, MTMR8, MYH15, MYL9, NACA2, NBL1, NCKIPSD, NEK2, NFRKB, NKX6-1, NME7, NOL10, NOVA1, NSD3, NUDT13, NUP50, NUP85, NUP98, OPN1SW, OPN3, OPRK1, OPRL1, OR10C1, OR5I1,
OR7E14P, OXR1, P2RX1, P2RX2, PAGR1, PALB2, PCNX1, PDE11A, PDE8A, PDLIM7, PFKFB4, PHYHIP, PIGO, PIK3CB, PITPNB, PLA2G5, PLAAT2, PLIN2, POTEKP, POU3F4, PPCDC, PPIL2, PPM1G, PPP1CB, PPP1R12A,
PPP1R2C, PPP1R37, PPP2R2D, PPP2R5A, PPY, PRAMEF10, PRAMEF12, PRDM16, PRKAG2, PRKD2, PRMT2IP, PSG11, PSMA1, PSPN, PTCD1, PTCH2, PTK2B, RABL6, RBPJL, RGS12, RGSL1, RIN3, RPL27, RPL32, RPL9,
RPN1, RPS10, RPS14, RPS15A, RPS29, RPS4X, RRM1, RUNX2, SBF1, SBNO1, SCCPDH, SCIN, SCN7A, SDHB, SEC14L3, SEMA3D, SEPTIN7, SERGEF, SIRAL2, SKIL, SLC25A22, SLC2A8, SMARCAL1, SMG9, SMURF1,
SNCG, SNX27, SNX4, SOX14, SRPK2, STK3, STUB1, STX2, SUZ12, TACR2, TACR3, TBL1Y, TCP10L3, TEC, TIMM9, TKT, TLR6, TMED10, TMEM209, TMEM51, TNNI3K, TOLLIP, TP53BP1, TP53BP2, TRIM21,
TRIM3, TSHB, TTLL4, TUBA3C, TUBA4B, TUBB1, TULP2, UBOX5, VAT1, VCL, VENTX, VIPAS39, VPS16, WDR1, ZCCHC4, ZFR2, ZNF143, ZNF197, ZNF484, ZNF614, ZNF671, ZNF749, ZNF79, ZP2, ZPR1
